Organism: Homo sapiens
Source: Harmonizome dataset Tahoe Therapeutics Tahoe 100M Perturbation Atlas
Set type: drug perturbation
Association: gene-drug perturbation associations by differential expression of gene following drug perturbation
Measurement: gene expression by RNA-seq

Increased expression (100):
GBE1 P4HB MYH9 ERRFI1 VEGFA EEF2 DSCAM HELZ GOLGA4 FHIP1A SRRM2 PRELID2 SEC31A ARF4 P4HA1 SETD5 TBC1D22A UBA6 ZNF292 VMP1 YEATS2 IMMP2L SMG1 TMF1 KDM4C
DSPP HSPA9 GOLGB1 KDM2A MCL1 TPR SUCO WDR26 EEF1A1 HNRNPC RHOA KMT2C ZNF638 LUC7L3 INSIG2 PRKRIP1 EP300 LRBA NUP58 SMAD4 TXNRD1 OGT COPA PLOD2 BCLAF1
UBR5 ZFC3H1 SPTBN1 MATR3 ENO1 BNIP3L EIF3A PPP1R15A RPS18 KDM6A SPRED2 YTHDC1 SPTY2D1 NFAT5 RPL3 SNX9 GIGYF2 KIAA1217 PCBP2 PDXDC1 MED13L HIVEP2 CCNL1 RBPJ DIAPH1
SFPQ PGM3 USP34 ARL5B EIF4B APLP2 TMEM41B RBM5 CDK19 SEC23A NBAS USP9X UBE2E1 DHX15 TMEM39A FAT1 CTNND1 SREBF2 LUC7L2 UACA TNFRSF10B PPFIBP1 SRRM1 SUPT5H RNF24

Decreased expression (100):
GAPDH, HSPA5, TMSB10, TPT1, PTMA, RPS8, FTL, LOC112694756, RPL35A, RPLP1, AHNAK, RPL34, HSP90B1, RPLP0, ARL6IP1, RPS24, S100A10, RPS6, RPL19, HSP90AA1, RPL30, RPS19, RPL23, RPLP2, RPL12,
RACK1, RPS13, ARF1, GNAS, RPL32, RPS3, RPS27A, EIF1, RPL27A, SCD, RPL18, ACTG1, RPL31, RPS29, RPL26, RPL11, RPS16, RPL38, RPL28, RPS15, RPS25, RPS5, RPS10, RPL8, RPL5,
CALM1, RPS11, RPL9, RPL36, RPS27, RPS14, KRT19, EIF4G3, CCNI, RPL37A, HMGB1, RPL13A, TKT, PERP, RPS20, RPS12, COPB2, EPCAM, SPDYA, RPL37, KPNB1, MTDH, RPL27, LMNA, SEC61G,
RPS21, TPI1, RPS4X, HMGA1, PNRC1, RPL4, S100A9, MYL12B, CCND1, VDAC1, RPL35, LMAN1, ARID1B, HDLBP, LLGL2, HSPD1, GNB1, CCDC47, RPS23, EEF1D, SLC25A37, MYL12A, RPS28, MT2A, LDHA

Gene list: Methyl aminolevulinate (hydrochloride)_HCT15
Methyl aminolevulinate (hydrochloride) perturbation in HCT15 cell line (Tahoe Therapeutics)
